Perturbed factor: Rest (DataSet_11_110)
Species: Mus musculus
Database: KnockTF
Method: differential expression after knockdown or knockout of a transcription factor or cofactor; direction is not given

Most changed genes, in the source's order (500):
Gprin1, Syp, Vgf, Cplx1, Syt4, Galnt9, Diras1, Rgs7, Ckmt1, Smpd3, Stmn3, Slc40a1, Scg3, Gadd45g, Slc5a4b, Tmprss13, Mlkl, Celsr3, Ina, Chga, Gpx2, Letmd1, Ly6a, Otx2, Chrnb2,
Dpp4, Tmem92, Trh, Gdap1l1, Ric3, Fgfbp1, Chrm3, 2610528J11Rik, Rab39a, Nrip3, Ddx25, Msantd5f1, Zswim4, Alk, Cdk5r1, Sgcb, Cd2, Msc, Ppm1e, Adcy2, St6galnac2, Extl2, Ifi30, Mmp24, Gbx2,
Syn1, Actn2, Elavl3, AF067061, Nav1, Spry4, Mapk8ip2, Ramp2, Smpdl3b, Aoah, Gadd45b, Dhx37, Tyms-ps, Tdrkh, Mdn1, Pes1, Sohlh1, Ap3b2, Rgs17, Abcb1b, Rbm15, Akr1b7, Eps8l3, Igfbp3, Bex2,
Stx1a, Rab25, Zfp459, Pde4dip, Fgd2, Ldhc, Lman2l, Tgm2, Pomt2, Pgcka1, Pclo, Lrrc15, Gps2, Ms4a10, Sec63, Col6a1, Hpca, Hdc, Uros, Spire2, Srl, Rims2, Tpcn2, Ncoa5, Cog8,
Mib1, Slc23a3, Slc10a3, Wdr45, Ipo13, Dll1, Srm, Zfp532, Cyp7b1, Dppa3, Hook2, Xpo5, Diablo, Rab11fip4, Ddah1, Nxph4, Cort, Igsf9b, Nefh, Tcstv5a, Gdap1, Gabrb3, Slc35b4, Dgat2, Islr2,
Zfp94, Cd68, Scn4b, Pter, Clgn, Abcb6, Tcstv1a, Dlgap1, Slc25a26, Vps53, Gabrd, Gemin4, Arg2, Fkbp6, Prkch, Brip1, Fbxw17, Rad9b, Rassf5, Fbxo15, Man1a2, Ddit3, Onecut2, AU022252, Leng9,
Ireb2, Zfp608, Pik3r3, Scd1, Snca, Coxfa4l3, Dnajb12, C030006K11Rik, Snora65, Prickle1, Abcc5, Gdf15, Mrc1, Nr6a1, Rab3a, D1Pas1, Sox21, Mt2, Rtn2, Lpl, Ttc8, Or9s13, Erdr1x, Zfp282, Taf7l,
Hormad2, Ldoc1, Nfyc, Fkbp14, Scx, Moap1, Fblim1, Wdr33, Mcoln3, Cdkn1c, Fgf4, Preb, Nupr1, Atp1b2, Lgals6, Srd5a1, Poldip2, Ints5, Nanos3, Mns1, Psmc4, Tgm1, 1700067K01Rik, Crabp2, Hba-x,
Ap3d1, Zfp296, Ogt, Adcy5, Camk2n1, Usp16, Dctd, Bcat2, Serpinf1, D630023F18Rik, Serpinh1, Rps6kl1, Scn3b, Aldoc, Ncan, Isg20, Egr1, Drc4, Lag3, Sv2a, Krabd3, Lrrc3, Zmynd10, Rit1, Ms4a6c,
Clic1, Pdcd10, Rbm43, Cpsf6, Hrc, Sirt1, Manba, Ublcp1, Tdh, Prmt6, Zfp41, Slc22a4, Tlk2, Pdcd11, Caskin2, Timp2, Btbd6, Ranbp17, Igf2bp1, Pigl, Ccl3, Mat2a, Or1j11, Cdr2, Espnl,
Snai3, Rab8a, Brms1l, Tlcd1, Pou3f1, Nlrp14, Pdk1, Trhde, Slit2, Ubr1, Lxn, Dgcr8, Grid2ip, Sez6, Igfbp4, Crmp1, Cryl1, Nudt5, Hdac1, Gphr, Tbx1, Kmo, Ly6g6c, Lat, Sulf1,
Nanos1, Foxn4, Pgd, Lypla2, Etv5, Phox2a, Zfp42, Thsd1, Tbl3, Ipo4, Pcolce, Vangl1, Kcnh3, Nmt2, Rbm4, 1810055G02Rik, Tagln3, Polr3b, Mapk8ip1, Ganc, Dpp7, Cask, Hlcs, Tmem108, P4ha1,
Dusp6, Camkk1, Zswim5, Spart, Trpv3, Mc4r, Tdpoz4, Rps6ka4, Prodh, Rras, 4930453N24Rik, Ppm1d, Picalm, Lrp11, Fubp3, Gabrg3, Phf19, Arc, Akap19, Ovca2, Lrg1, Ifna5, Ddx46, Gata2, Bzw1,
Cpne2, Slc19a3, Myl2, Abcg4, Pltp, Serpini1, Nr2c1, Itpka, Nkx2-9, Efhd1, Pitx1, Pnma2, Tcstv3, Pdcl3, Per2, Or4k1, Pdlim3, Klk1b22, Zfp251, Bag4, 1700088E04Rik, Or56a3, Nptx2, Bop1, Shmt1,
Apobec1, Zbtb9, Slco4a1, C2, Scin, Thoc1, Slc2a6, Klrb1b, Or2h2, Taf6l, Sphk2, Ier3, Mcc, Ndrg1, Sirt7, Pgam5, Trim36, Ehd1, Elac2, Dnm2, Loxl3, Chordc1, Neu1, Bmf, S100a13,
Bspry, Mrps34, Or6p1, Ift88, Mrps11, Or5w19, Hmgn3, Ppp3r1, Sh2d1b1, Bckdk, Selenbp1, Stard8, Ppp1r11, Hsd17b8, Fgf8, Zfp488, Ddit4, Wdr18, Hsd17b7, Rilp, Ppargc1b, Abcf2, Zfhx2, Crb3, Myd88,
Map3k11, Calb2, Pacrg, Agr3, Nudt4, Mettl4, Slc6a13, Qprt, Hvcn1, Ankfy1, Lrpprc, Tspyl3, Gpatch2, Slc3a2, Or5p50, Pus3, Plxnb3, Prnd, Srrm1, Mknk1, Adss1, Stx18, Ptgds, Prlr, Defb37,
Npas1, Chlsn, Mast2, Rfc5, Slc25a10, Inhbc, Atp2a2, Disp1, Sin3b, Rab3il1, Ddc, Zbtb35, Commd5, D3Ertd751e, Nup42, Zfp715, Isl1, Rbm19, Tat, Foxa3, Dnajc6, Copz2, Pex39, Rnpepl1, Ybx2,
Mapkap1, Or9s15, Scnn1b, Toe1, Ahsg, Ranbp10, Ntn3, AU021092, Ptprn2, Hspb1, Slc17a7, Or13a25, Ube3c, Tulp4, Or3a1, Edn1, Idh2, Krt10, Itpr1, Msx3, Kcnt1, Vat1, Nudt10, Lpxn, Smok3b,
Ica1, Sfrp1, Ca7, Cenpb, Ap1m2, H2-K1, Tmie, Ftmt, R74862, Or10a3n, Jarid2, Dner, Lap3, Plekhh2, Klf3, Zdhhc3, Or51d1, 6430548M08Rik, Foxb2, Tex10, Tfdp1, Prrt3, Slc7a7, Gcm2, Scap
